# L-Thyroxine (sodium salt pentahydrate)_NCI-H1792

Organism: Homo sapiens
Source: Harmonizome dataset Tahoe Therapeutics Tahoe 100M Perturbation Atlas
Set type: drug perturbation
Association: gene-drug perturbation associations by differential expression of gene following drug perturbation
Measurement: gene expression by RNA-seq

L-Thyroxine (sodium salt pentahydrate) perturbation in NCI-H1792 cell line (Tahoe Therapeutics)

Increased expression (100):
ZEB2, HSP90B1, GOLGA4, KDM2A, ELL2, DPYSL3, HIF1A, NAV2, ESYT2, KCNMA1, NRP1, NGLY1, SMAD3, UBA6, FAM13A, ITGA2, HIVEP2, ADD3, SETD5, NR3C1, PARP8, ATP13A3, FHIP1A, AKAP9, P4HA1,
CD109, GPAT3, PELI1, OPTN, KMT2E, KYNU, VEGFA, KLF7, GPCPD1, PPFIBP1, ITGB1, PDK3, PLEKHA1, FAM3C, DOCK5, MEF2A, RAB27B, TENT5A, RNF145, ABCA1, PFKP, SEC23A, YEATS2, EDIL3, BACE2,
NHS, ZNRF1, ARHGAP42, CTNND1, KTN1, BHLHE40, FTH1, PIAS2, ZNF638, MINDY2, TRIO, RNF24, ITGAV, LAMC1, ECE1, RARB, BIRC3, IRAK2, PFKFB3, RB1CC1, B4GALT5, ARRDC3, ITCH, DAB2, ANKH,
AMPD3, LRRC49, TENT4A, TMTC2, PCBP2, OGA, ANKRD36, RUNX1, PICALM, PRSS3, POM121C, BNIP3, PTPRM, PIK3C2A, SMAD4, MYO1E, PIP4K2A, DSE, ACTR3, UBE2H, SLTM, TTC3, CHD1, ZEB1, BMAL2

Decreased expression (100):
- CXCL8 (C-X-C motif chemokine ligand 8)
- TMSB10 (thymosin beta 10)
- VIM (vimentin)
- GAPDH (glyceraldehyde-3-phosphate dehydrogenase)
- HMGA2 (high mobility group AT-hook 2)
- TFPI2 (tissue factor pathway inhibitor 2)
- NRG1 (neuregulin 1)
- RABGEF1 (RAB guanine nucleotide exchange factor 1)
- LOX (lysyl oxidase)
- PDE4D (phosphodiesterase 4D)
- PTGS2 (prostaglandin-endoperoxide synthase 2)
- FAM20C (FAM20C golgi associated secretory pathway kinase)
- TIMP1 (TIMP metallopeptidase inhibitor 1)
- MSRB3 (methionine sulfoxide reductase B3)
- AGAP1 (ArfGAP with GTPase domain, ankyrin repeat and PH domain 1)
- TPT1 (tumor protein, translationally-controlled 1)
- AADAC (arylacetamide deacetylase)
- CDH13 (cadherin 13)
- DDIT3 (DNA damage inducible transcript 3)
- PTMA (prothymosin alpha)
- PITPNC1 (phosphatidylinositol transfer protein cytoplasmic 1)
- SP100 (SP100 nuclear body protein)
- FN1 (fibronectin 1)
- PSD3 (pleckstrin and Sec7 domain containing 3)
- STC1 (stanniocalcin 1)
- DPYD (dihydropyrimidine dehydrogenase)
- SDK1 (sidekick cell adhesion molecule 1)
- SERPINE2 (serpin family E member 2)
- CYP1B1 (cytochrome P450 family 1 subfamily B member 1)
- IFI6 (interferon alpha inducible protein 6)
- MTSS1 (MTSS I-BAR domain containing 1)
- EGR1 (early growth response 1)
- STAT1 (signal transducer and activator of transcription 1)
- ABL2 (ABL proto-oncogene 2, non-receptor tyrosine kinase)
- IER3 (immediate early response 3)
- APBB2 (amyloid beta precursor protein binding family B member 2)
- CAMK1D (calcium/calmodulin dependent protein kinase ID)
- HSPA5 (heat shock protein family A (Hsp70) member 5)
- CDK14 (cyclin dependent kinase 14)
- EFCAB13 (EF-hand calcium binding domain 13)
- EXT1 (exostosin glycosyltransferase 1)
- WSB1 (WD repeat and SOCS box containing 1)
- S100A6 (S100 calcium binding protein A6)
- ZNF804A (zinc finger protein 804A)
- SIPA1L1 (signal induced proliferation associated 1 like 1)
- ADAMTS6 (ADAM metallopeptidase with thrombospondin type 1 motif 6)
- TIMP3 (TIMP metallopeptidase inhibitor 3)
- SAMD9 (sterile alpha motif domain containing 9)
- MAML3 (mastermind like transcriptional coactivator 3)
- ZSWIM6 (zinc finger SWIM-type containing 6)
- PARP14 (poly(ADP-ribose) polymerase family member 14)
- TM4SF1 (transmembrane 4 L six family member 1)
- FBN1 (fibrillin 1)
- CLIC4 (CLIC family member 4)
- HLA-B (major histocompatibility complex, class I, B)
- THBD (thrombomodulin)
- RPS24 (ribosomal protein S24)
- GLCCI1 (glucocorticoid induced 1)
- MKLN1 (muskelin 1)
- ERRFI1 (ERBB receptor feedback inhibitor 1)
- MAGI2 (membrane associated guanylate kinase, WW and PDZ domain containing 2)
- IL1B (interleukin 1 beta)
- RALY (RALY heterogeneous nuclear ribonucleoprotein)
- VCL (vinculin)
- INTS6 (integrator complex subunit 6)
- CP (ceruloplasmin)
- GNB1 (G protein subunit beta 1)
- NCOA7 (nuclear receptor coactivator 7)
- RIGI (RNA sensor RIG-I)
- EREG (epiregulin)
- GLIS3 (GLIS family zinc finger 3)
- TMSB4X (thymosin beta 4 X-linked)
- TGFB1 (transforming growth factor beta 1)
- ATG7 (autophagy related 7)
- IMMP2L (inner mitochondrial membrane peptidase subunit 2)
- RPS21 (ribosomal protein S21)
- ERN1 (endoplasmic reticulum to nucleus signaling 1)
- RPL34 (ribosomal protein L34)
- TMEM263 (transmembrane protein 263)
- ANXA2 (annexin A2)
- NLK (nemo like kinase)
- MT2A (metallothionein 2A)
- MTHFD1L (methylenetetrahydrofolate dehydrogenase (NADP+ dependent) 1 like)
- HNRNPA2B1 (heterogeneous nuclear ribonucleoprotein A2/B1)
- CUX1 (cut like homeobox 1)
- SERPINE1 (serpin family E member 1)
- THSD4 (thrombospondin type 1 domain containing 4)
- EIF4G3 (eukaryotic translation initiation factor 4 gamma 3)
- SOS1 (SOS Ras/Rac guanine nucleotide exchange factor 1)
- ATXN1 (ataxin 1)
- PRSS23 (serine protease 23)
- BTBD9 (BTB domain containing 9)
- S100A10 (S100 calcium binding protein A10)
- B2M (beta-2-microglobulin)
- DNER (delta/notch like EGF repeat containing)
- ENOSF1 (enolase superfamily member 1)
- DIAPH2 (diaphanous related formin 2)
- SCD (stearoyl-CoA desaturase)
- ASPH (aspartate beta-hydroxylase)
- CLMP (CXADR like cell adhesion molecule)
